18β-Glycyrrhetinic acid_RPMI-7951
Homo sapiens, Harmonizome dataset Tahoe Therapeutics Tahoe 100M Perturbation Atlas

18β-Glycyrrhetinic acid perturbation in RPMI-7951 cell line (Tahoe Therapeutics)

Set type: drug perturbation
Association: gene-drug perturbation associations by differential expression of gene following drug perturbation
Measurement: gene expression by RNA-seq

Increased expression (100):
VIM FTL TIMP3 GAPDH B2M SPARC IFITM3 HSP90AA1 TMSB10 CXCL8 RPS19 TIMP1 KYNU IFI6 FAM162A PLIN2 NRIP1 EGR1 TPI1 RPLP1 LDHA HLA-A GARS1 CALM1 RPL23
RPL35A LHFPL2 PDLIM5 TBC1D8 FOSB RPS8 SLC4A7 ATP5F1E RPS21 RPS4X TMBIM6 HMGA2 RACK1 ZBTB38 NSUN6 RPL11 HIVEP3 SERPINE1 SLIT2 YWHAB UBA52 ZSWIM6 HSP90AB1 ATP2B1 TPT1
CDKAL1 IFI44L SEC61G NCOA7 KCNMA1 MARCKS IFITM1 RPLP0 ADAM10 TMEM132D VCL RPS24 ERO1A RPLP2 RAB7A EEF2 PLP2 PPDPF ENO1 CCT6A SHISA5 RPL37A RALY ARIH1 ENO2
SH3BGRL3 RPS17 STAU1 SRP14 YBX1 BPTF SLC38A2 IL1RAPL1 PHLDA1 TES ANXA2 RPL8 RAPGEF2 LGALS1 NR3C1 TOP2A RPS14 EZR TLE4 SFTPA2 INTS6 LMO7 RPS16 SKAP2 PRELID2

Decreased expression (100):
FN1, COL1A1, HSP90B1, GBE1, COL6A1, COL5A1, GOLGA4, MYH9, COL1A2, CDH13, FNDC3B, YEATS2, AGAP1, ZEB1, MMP12, PDIA3, ATP13A3, LOXL2, STAT1, FRMD4A, P4HA1, PDE4D, TPM4, COL6A2, CALR,
MSN, LRRFIP1, NDRG1, PALM2AKAP2, NRP1, HSPA5, BMPR2, FMNL2, ZNF292, TRIO, FLNB, GLIS3, AFAP1, DST, PCBP3, RBMS3, MCTP2, AKT3, MAP4, SH3RF3, CALD1, MACF1, CD109, CDK19, PFKFB3,
RNF24, GPCPD1, NUMB, SYNDIG1, ADAM12, MARK3, CDCP1, PRKRIP1, DIP2C, APBB2, BNIP3L, USP34, BNIP3, PTPRM, MYO1B, ARRDC3, STK10, NKTR, SEC24D, PLEC, NAV1, TRPC4AP, IGFBP3, HIP1, CALU,
MAP2K1, TRIM56, CAPZB, ARPC2, CTSB, ITGB1, ANKIB1, FAM20C, UBE2E2, PNISR, MTSS1, PDIA6, P4HA2, MAP3K2, SEC31A, AHNAK, DCAF6, BIRC6, NF1, KDM2A, LOC102724023, SBF2, FBN1, XPO1, ERRFI1
